Set: Pramocaine
Species: Homo sapiens
Database: Enrichr library LINCS L1000 Chem Pert Consensus Sigs
Set type: genes differentially expressed after treatment with a drug or compound
Resource: https://maayanlab.cloud/sigcom-lincs/#/Download

Up-regulated or higher (244):
MAST3, NOTCH2, SCNN1A, COLEC12, GREB1, AQP3, MAST4, HOXB7, DHX29, OGT, GPNMB, COL15A1, ADARB1, FBXO21, REG1B, FBLN1, CD9, MYOF, NBPF10, NFKB2, SEMA3C, TIMP2, NRGN, COL6A3, EREG,
COL7A1, CDH1, LGALS8, FGFR1, ADCY1, PDZRN3, ETS2, PAFAH1B1, RAPGEF2, FABP3, ARNT2, ST14, DPP4, DTX4, UBAP2L, ZNF512B, TES, ASPH, MMP2, ABCC4, ERBB2, PTPRF, IGF2BP3, CABIN1, HPGD,
HSPB8, MCCC1, PERP, KRT17, GPD1L, MLXIP, EIF4G1, CCL2, PDGFRL, EPCAM, NPAS2, PBX1, ITGA6, MTUS1, COL4A5, AHNAK, COL9A3, MGLL, PTGER3, TMEM259, SNX7, INPPL1, TM7SF2, CALML5, ESRP1,
PLAGL1, SPAG5, PRPF3, FZD6, MET, TSKU, SETDB1, DST, CXCL14, GABARAPL1, MYH10, ACTG2, PHKA1, PER1, GPSM2, KLK7, RPS6KA2, EPB41L2, UBR4, ATP6V1A, SIRPA, ZFP36L2, NDRG1, PIAS3, PRPF4,
TNS3, LAPTM4B, SIK1, NKTR, PDGFD, CAV1, APPBP2, IGSF3, TGFBR3, SLC35F2, LRIG1, BTBD3, ATAD2, PKD2, MEX3D, UGT2B17, CSGALNACT1, MYO5C, KLHDC2, TPM2, DDX3X, TNC, CDH17, PFKP, MFAP2,
AREG, ZBED5, CDC42BPB, ZNF106, GPA33, TFF1, NR3C1, PRKX, LY6E, KANK2, APLP2, ADGRG6, TIMM9, ESPL1, SST, CLK2, TUG1, ATP9A, DNM1, YES1, CKB, GSTM2, CA2, DSP, PRKDC,
EPHB2, ENAH, PIK3C2B, APH1A, LDOC1, LTBP3, KIAA0232, SMTN, VPS72, DIP2C, NLRP2, HMG20B, GRB14, TWIST1, RIN2, COL6A1, WDTC1, TKT, TOP2A, CDC25B, PHF10, COL1A1, PLEC, IRS2, TTC39A,
CTSZ, GSTM3, MN1, FKBP5, SELENOP, NF2, AUTS2, LAMA4, HSPG2, IGF1R, TSC22D1, HMGB3, DEFA6, DMBT1, FAT1, SEMA4D, MEN1, ZBTB16, IL6R, MYO1D, TBL1XR1, MAVS, APOD, SMAD1, HUWE1,
HNRNPA0, KDM6A, GNAS, CELSR1, KRT14, TYRP1, FADS3, HNRNPUL2, REG3A, IMPA2, MFAP4, CASK, NAV2, HOXB6, HERC2, TAF15, MSL1, AHCYL1, ADGRA3, RNF24, SVIL, NRP1, AFF1, MEIS1, ARHGAP32,
AKR1C3, PXDN, CAMK2N1, TPD52L1, GAL, SPINT2, RAB13, F2RL1, GSN, PRAME, PPP1R1A, NF1, MRTFB, WWC3, FBXW7, PCOLCE, FNBP1L, MAOA, KMT2A

Down-regulated or lower (244):
ACSL5 ACSS3 ADIRF AGA AGT AHR AHSG AKR7A2 AMIGO2 ANG ANXA10 ANXA2 ANXA5 ANXA6 AOX1 APOA2 APOM ARHGDIB ARMCX1 BBOX1 BRD2 C6 C7 CBLB CCL20
CCN1 CD300A CD302 CD48 CD69 CDC14B CDC20 CDC42EP3 CDH2 CDK14 CHI3L2 CHSY1 CKS2 CLIC1 CLU CNPY3 CNR1 COG2 COPS7A COTL1 COX4I1 CREB3L1 CRISP3 CSTA CTSE
CXCL8 CYB561 CYBA DACT1 DDIT4 DDX3Y DEPP1 DHRS7B DIPK1A DNAJC6 DNAJC9 DPYSL2 ECM2 EGR1 EIF1AY ENC1 EPHA3 EPHA4 F5 FABP5 FABP7 FKBP1B FPR1 FRMD4A FZD1
G0S2 GABRP GALNT6 GAP43 GATA6 GATM GLI2 GOLT1B GPM6A GPM6B GPR65 GSTA4 GTF2H5 GTPBP8 HDAC9 HERPUD1 HEY1 HNMT HP HSD17B6 HSPA13 IARS2 ICAM1 ICAM2 IFI44
IFI44L IFI6 IL1B IL1RN IMPA1 ISOC1 ITGAE ITIH2 KCTD14 KDM5D KLF2 KRAS KRT19 KYNU LCN2 LEPROT LGALS1 LGALS4 LIPG LST1 LTF LXN LY86 LY96 LYN
LYRM4 MAGEH1 MAP1LC3B MARCKS MCAM MCTP1 METRN MMP8 MRPS16 MS4A6A MSMB MT1M MXRA7 MYL12A MYL12B NAP1L3 NELL2 NMB NME4 NPIPB3 NR1D2 OAS2 OGFOD1 OLFM4 ORM1
P2RX5 PAK1 PCTP PEG3 PGF PHLDA1 PI3 PID1 PIPOX PLAC8 PLBD1 PLEK2 PLIN2 PLPP3 PLSCR1 PPP1R15A PROM1 PSCA PTER PTPRN2 PTTG1 PXDC1 PYROXD1 RAB20 RAB27A
RAB8B RAP2A RARRES1 RARRES2 RASSF4 RBM3 RBM34 RBP1 RCBTB2 RFTN1 RGS1 RHOB ROBO1 RPA3 RPS4Y1 S100A12 S100A9 S100P SAT1 SCAND1 SCD SEL1L3 SERPINA3 SERPINA5 SETD6
SHLD2 SKP1 SLC1A1 SLC25A37 SLC2A10 SLC2A3 SLC39A14 SLC44A4 SLC5A6 SLC6A14 SORBS2 SOX9 SPAG16 SPINK1 STAC STAG2 STK10 STXBP2 TANK TBPL1 TCN1 TESC TF TFAM TLR5
TM4SF1 TMEM268 TNFAIP3 TNFRSF11B TOM1L1 TP53I3 TRIB2 UBQLN2 UGCG UROD USP14 VCAM1 VNN2 XK ZBTB38 ZIC1 ZNF136 ZNF274 ZNF423
